Organism: Homo sapiens
Source: Harmonizome dataset LINCS L1000 CMAP Chemical Perturbation Consensus Signatures
Set type: small molecule perturbation
Association: gene-small molecule associations by differential expression of gene following small molecule perturbation
Measurement: gene expression by L1000 assay

Increased expression (308):
NOS3, SIRT3, GSTZ1, INPP4B, SPP1, POU5F1P3, EGF, DZIP3, CDCA4, FSD1, ABCC5, TOR1B, TBP, DCLRE1A, CASP7, ARL4D, PKP1, DHDDS, KLHL12, POU5F1B, LIN28A, RBM34, GDF3, WDCP, KIF20A,
LZTS1, RHD, PHC1, HSD17B3, MARK3, MYL6, ADGRG2, BST2, MAMLD1, KIF23, NLRP2, KIF18A, RGP1, HOXD9, POLR3D, PLEKHA8P1, NPY5R, HAS2, CANT1, DCX, NUP214, THBD, AKAP3, PINK1, DPPA4,
RNF121, IGFBP5, GNAT2, ABHD6, BCCIP, KRT36, DCSTAMP, PRRC2B, AURKC, CCRL2, CT62, CCNB2, NANOG, ATP6V1A, PPP1R3C, ARMCX2, GTPBP3, CARMIL1, ZNF814, PIWIL1, PSMD4, PIGN, MAGED2, DPY19L1P1, RAB8A,
KLF10, ARHGAP44, CD40, GPR107, SLC6A14, LHFPL2, PEX5, PTTG1IP, RNF17, SLC9A7, SIM1, KYAT1, FAM234B, SH3BP4, TMSB10, RPRM, BDNF, CDKN1B, GRP, GYPB, ADPGK, PDE7B, RNF44, MAPKAP1, WDHD1,
TBC1D9, SAA4, RAMP2, WBP11, NAGK, RAB28, XRCC4, PIP4K2C, LAPTM4A, GAD1, PDE6D, CTR9, DHRS2, OR3A3, CST8, TMEM45A, CNTN5, STAT1, DSCAM, SAP30L-AS1, SLC16A7, BMERB1, CAPRIN2, WBP1L, PODXL,
H2AC6, CHST15, KDM3A, CTSE, SLC26A4, ASIC1, UBAC1, TOR1A, IGSF3, SIK1, KCNJ16, CFAP44, NAP1L1, HLA-DQB2, EFCAB11, ZPBP, HNRNPA2B1, DNAJC1, SEC23IP, ID4, SCGB1D2, CDK5RAP2, CEP152, ADIPOR2, SSTR4,
CPNE1, CACNG4, ANKRD26, GDAP1, LALBA, CHRNA9, CYRIB, UAP1, TNC, SERPINI1, TSG101, DNMBP, C10orf88, SERPINB5, CCT5, MAGI1, BBS4, CYCS, FXR1, BRCA1, CELSR3, MED20, CLCNKB, BUB3, PDIA3,
POT1, OFD1, FAM222B, RHAG, TMEM8B, PMCH, C1orf105, ATP6V1C1, ENPP1, TBC1D19, EPOR, MS4A5, GS1-600G8.3, RNF8, LSM4, RABGAP1, CA12, AVIL, PPT1, DNAJA1, FXYD2, SEMA4F, SLIT1, ESRRG, ELF5,
CAPG, OSBPL2, PHLDA1, DDX4, KDSR, DCPH1, SHC3, ARPC5L, TPTE, P3H2, ZNF532, SUSD6, SKA1, EIF3F, TMBIM6, LSAMP, NPY1R, EBF2, PIK3C2A, CRYBA4, NBR1, MIR9-1HG, RNASEH2A, UBA5, CST1,
STC2, PLIN4, PARP12, NUP188, TADA2A, VAMP8, STYXL1, TALDO1, GGCT, ANOS1, SYCP2, EYA1, ZNF177, RAB13, COQ4, GAN, EIF4G2, MTERF4, COL4A3, AUH, VIPAS39, MAGEB1, FBXW2, MXI1, SIL1,
TRMT1L, SLC39A6, TIMM22, DYNLT3, POMT2, MAST1, PTPN14, MROH7, TTTY15, MRNIP, ELP4, NDST4, TMEFF1, MNAT1, UCN, PJA1, TSPAN13, AMH, RNF141, PPARGC1A, ZMAT4, RASL10A, TUBG2, ACYP1, HNRNPM,
GLO1, CYLC1, PROM1, PLK1, DTNB, RPAIN, FECH, C9orf40, INTS14, SCGB2A2, TMPRSS15, RHCE, USP29, RETSAT, KRT5, M6PR, MEA1, JADE3, RBBP8, PIAS3, RND2, TMEM147-AS1, HEY1, STK16, ACTA2,
GFRA1, UMOD, CLSTN2, FUS, SEPTIN10, ELAC1, OSBPL3, PCDH8

Decreased expression (250):
E2F2, TUBB6, PFKL, LSM5, DLD, RASSF2, CCDC86, CLEC1A, TNFSF18, LPAR3, CELF2, FGFR4, SGF29, CDC42EP4, ROGDI, CDR2L, POLR2I, ALG12, TPT1, FAAH, OGFOD3, CHN2, RPL38, ECM2, PLSCR3,
GYPC, GUCY2C, TBXA2R, MFAP5, DDX41, NUP85, SVIL, CLEC11A, CD302, CACNB3, SUMO4, UXS1, MYRF, HLA-F-AS1, VPS11, CIAO1, SCMH1, SARS2, CCNB1IP1, PRKCH, MAPKBP1, SKI, ZBTB10, TCL1B, TOGARAM1,
FXYD1, GOT2, PLSCR4, LRIG1, DECR2, SLC1A6, MSRB1, GSTM5, ME1, ELANE, TMEM94, CPQ, GAS7, EPB41L3, ERAL1, SLC37A4, SLC2A4RG, S1PR4, TGFBR3, PRTN3, HMHB1, FHIT, RIPK1, PIK3IP1, CCN5,
ATP2C2, ABCC2, CORO1B, CIAO3, SGSH, NAGLU, SMURF1, IRAG2, CLUH, NSDHL, SLC43A3, LRP1, DPEP3, DENND2A, SBF1, BNC2, CDX2, TNFSF4, PVT1, RGS11, B3GAT3, KLF3, KRT75, PIK3R1, AMACR,
IDH3B, SAP30BP, NUBP2, SLC43A1, WARS2, DENND3, PPFIBP1, SDR39U1, PCYT2, RPL19, VWA1, CARS2, GRM1, EVPL, CCNB1, OSR2, LCP1, MGAT4A, ARHGEF16, LRRC31, DSC2, SLC22A17, TMEM204, SEC61G, BPY2,
GPRASP1, HIPK3, RELN, NDNF, MDH2, B2M, CORO7, PKD2, CAPNS1, ADAMTS1, SEC23A, SKIC3, MAP3K8, PRELID3A, MRPL16, CLCA2, MYO3A, CCN6, ORC5, TNPO1, NDUFS4, MAP7, CYP4F11, REV3L, IDH3G,
MLST8, LAMA2, ARSL, B4GALT4, KCNMA1, SFRP4, SAMHD1, NDUFC1, SEC14L5, ARHGAP15, MCCC1, P2RY2, TMC6, SRPK2, LRPPRC, CASP4, CPPED1, PDHX, SLC25A1, RCC1L, TPP2, RASAL1, HERC6, CEP57, SNHG32,
SMG1, LHFPL6, EDEM1, COL4A5, SPOP, CORO1A, P4HTM, SSX7, FOXO1, APBB1, MS4A6A, ATXN8OS, C1QTNF1, QPRT, HLA-A, ARHGEF26, NDUFB4, EBI3, KCTD2, ELP5, PNLIPRP2, RPS29, INPP5D, SCEL, NEUROD1,
U2AF2, RPS8, PDS5A, ELOVL1, SPON2, ANKRD12, ZNF460, CASKIN2, MTHFD1, PLEKHG3, PMM1, PRP4K, PTCH2, TIMM10, ZFAND1, ZSCAN31, C6, RFTN1, AXIN1, NRTN, ADH1B, DCAF6, ALDH4A1, TMX2, LRCH1,
TP53TG1, TUBB4A, PTP4A3, SREBF1, HIVEP2, ABCA8, TBC1D10B, HOXD13, EFEMP2, RYR2, RAP1GAP2, USP36, LTBR, RPL30, MRPL58, NOP14, CENPM, AHCY, FADS3, GCM1, TXNDC9, DRG2, IRF4, PRL, GABRA6

Gene list: carboplatin
A platinum coordination entity with cis square-planar geometry in which platinum(II) is coordinated to two ammonia ligands and a bidentate cyclobutane-1,1-dicarboxylate ligand. (Chemical Entities of Biological Interest Ontology, CHEBI_31355)
